Organism: Mus musculus
Source: Enrichr library RNAseq Automatic GEO Signatures Mouse
Set type: genes differentially expressed between conditions of a GEO RNA-seq study

Up-regulated or higher (250):
Cln5, Irx1, Kif1a, Ctsz, Pcdh12, Rasa3, Sprn, Ace, Drap1, Foxc1, Naa60, Palm, Cd302, Fam3a, Cyth3, Cfap251, Hexa, Ptp4a3, Fhl1, Klhl6, Tmem59l, Sash1, Tfpi, Mbnl1, Arap1,
Smdt1, Pramel13, Aoc3, Nectin3, Tspan17, Tprg1l, Adamts10, Stra6, Mrgpre, Ltbp2, Pigs, P3h3, S100a13, Ret, Stambpl1, Plpp3, S1pr3, Agmo, Slc50a1, Pcbp4, Dpysl3, Map6, Calhm5, Nrp1, Irak3,
Mxra7, Mutyh, Stard6, Gask1b, Gcnt4, S100a6, Scn1b, Lama4, Tafa1, Pros1, Sdc3, Phactr1, Efemp2, Entpd2, Gnptg, Arhgef40, Slc66a3, Castor1, Large1, Vstm4, Mcfd2, Itih3, Ctsk, Camkk2, Tnfsf13b,
Fhl2, Appl2, Galnt10, Tamalin, Gng11, Apbb1ip, Mcam, Emp1, Mtch1, Asah1, Frem1, Dmp1, Ccn2, Crlf1, Ass1, BC026585, St6galnac2, Fam20c, Eng, Pcdhga11, Unc93b1, Tmem150a, Scube1, Ecm2, Mdp1,
Ntrk2, Olfml3, Card6, Zhx3, Piezo2, BC028528, Anxa3, Arfgap3, Eif4e3, Spon1, Radil, Ece2, Susd2, Chpf, Kctd17, Sh2b3, Bgn, Pcdh19, Gpm6b, Megf10, Meox1, Fbn1, St6galnac5, Lbp, Naalad2,
Galnt17, Cd248, Aktip, Spry1, Cd40, Pex19, Mpc2, Lama2, Cmklr1, Igfbp7, Eya2, Col8a1, Shc4, Socs2, Gm38317, Endod1, Adcy2, Robo1, Pcolce, Tpbg, Fgd5, Col15a1, Angpt4, A4galt, Septin8,
Fam81a, Rbp1, 9930111J21Rik2, Postn, Tmem65, Slc25a45, Cabp1, Smim15, Rhbdf1, Zbtb14, Adrb3, Mgam, Loxl4, Gucy1b1, Cndp2, Slc10a3, Ank, Abcg1, Zfp385b, Ms4a4d, Ctsh, Rgl1, Klhl26, Dmd, Foxs1,
Ebf1, Dpm3, Pdlim2, Ntn4, Prss23, Fpgt, Ebf3, Coro2b, Lrrc32, B3gnt2, Bpgm, Hcfc1r1, Ecscr, Mfap5, Ube2w, Gpx8, Swap70, Olfm1, Alx4, C1qtnf5, Fam161a, Gngt2, Asb4, Rps4l, Gipc1,
Lgals9, Atp6ap1, Snx18, Wnt9a, Cygb, Aida, Itgb5, Osr2, Prrt2, Inka1, Sobp, Slc15a3, Lamb2, Acvrl1, Ccdc68, Tmcc3, Kcnmb1, Plod3, Rtl8c, Nova1, St6galnac4, Arhgef7, Zfyve28, Galnt16, Lpar1,
Megf11, Lpin3, Paqr4, Mrc2, Extl3, Cxcl14, AA414768, Rab29, Tbc1d8, Trpv2, Slc36a1, Lamc1, Sumf1, Lgi4, Adcy7, Atp8b1, Jup, Smco4, Scml4, Copz2, Cyba, Apba1, Csgalnact1, Gng10, Nkd2

Down-regulated or lower (250):
2310030G06Rik, Abcb1b, Abhd6, Acot1, Acox1, Acp5, Acsl4, Adamts14, Adgrb2, Ahcy, Ajm1, Akr1c13, Akr1c18, Ap4e1, Aplp1, Arap2, Arhgap28, Arhgap44, Arhgdib, Arid4b, Bnc1, Aspm, B4galnt4, Baiap2l1, BC021891,
Bcar3, Bcl9, Bend4, Bltp3b, Bmp2, Brip1, C9orf72, Ca12, Ca9, Cacna1h, Cacnb2, Cap2, Capn6, Cbx4, Ccdc136, Cd93, Cdh2, Cdh23, Cdt1, Cfap69, Chd7, Cish, Clca3a2, Col24a1, Col4a6,
Cryaa, Csnk1a1, Csrnp1, Ctbp2, Cxadr, D16Ertd472e, Dck, Ddr1, Dhfr, Dipk2a, Disp1, Dnajc6, Dpy19l3, Dusp14, Dusp16, Efna5, Efnb2, Efnb3, Egln3, Elapor2, Ephb4, Epop, Eps8l2, Ereg, Esam,
Esyt3, Ets2, Ezr, Fam110c, Fam163a, Fbxo2, Fbxo33, Flnc, Fnbp1l, Fosl2, Foxred2, Gas1, Gatm, Gjb5, Gm14226, Gm8113, Gpd2, Gramd1b, Gse1, Hipk2, Iglon5, Il10, Il16, Il17re, Il18r1,
Il18rap, Il1rl1, Il22ra1, Itga6, Itga7, Jade3, Kcnh2, Kif14, Kifc3, Kiz, Klc3, Lama5, Lancl3, Ldhb, Lmnb1, Lonrf3, Lpar2, Lpcat2, Lpcat3, Lratd2, Lrp2, Lrp8, Lrrc1, Lrrc2, Maoa,
Map3k1, Mapk13, Mapk6, Mapkapk3, Mast4, Mcm4, Meis1, Meis2, Mettl24, Mogat2, Mtss1, Myrf, Ncapg2, Nectin2, Net1, Nfkbiz, Nherf1, Nhsl3, Notch2, Nr4a3, Nt5c3, Osbpl10, Pak3, Pappa, Patj,
Pcdh7, Pcf11, Pcnx2, Pgbd1, Pik3cb, Pkp2, Plekhb2, Plscr1, Plscr2, Plxnb1, Pnma2, Pnrc1, Pom121, Prkab1, Prkcz, Ptgs1, Ptpn4, Ptprd, Rab11fip1, Rad21, Rap1gap, Rasgef1b, Rbl1, Rcc2, Reep1,
Rel, Retreg1, Rnf128, Rnf141, Rpp25, Rps6ka1, Rreb1, Sacs, Scarb1, Scube3, Sdc4, Sema3a, Sema3f, Sema3g, Sema4b, Serpinb2, Sh3tc2, Siah2, Slc16a13, Slc16a4, Slc30a2, Slc38a1, Slc38a2, Slc39a8, Slc4a7,
Slc4a8, Slc6a17, Slpi, Snph, Soat1, Sorcs1, Spata13, Spdl1, Speg, Spint1, Spry3, Srrm4, Ssh3, Stk26, Stmn1, Strbp, Stxbp2, Suz12, Sv2a, Syne3, Syt12, Sytl1, Tlr5, Tmem108, Tmem151a,
Tmem51, Tmem88, Tmpo, Tmtc2, Tnfaip3, Trem2, Trp53bp2, Trpm6, Ttll7, Tuba4a, Tuft1, Unc13c, Usp53, Ust, Vldlr, Vtcn1, Wasf1, Wdfy2, Wnt4, Wt1, Zdbf2, Zfp292, Zfp395, Zfp462, Zfp516

Gene list: Cd105Pos Cd105Neg Cafs Kpc GSE156985 1
Study: GSE156985
